Organism: Homo sapiens
Source: Harmonizome dataset NIBR DRUG-seq U2OS MoA Box Gene Expression Profiles
Set type: drug perturbation
Association: gene-drug perturbation associations by differential expression of gene following drug perturbation
Measurement: gene expression by RNA-seq

Increased expression (25):
FAU RPL39 RPS29 UQCRQ MRPL13 PSMB3 UBA52 RPS19 RPS17 RPL37 ATP5F1E RPLP2 POLR2L ROMO1 RPS12 MALSU1 RPL32 RPS27A RPS21 UQCR10 RPS10 RPL35 TMEM9 NAA38 PFDN5

Decreased expression (16):
NFKBIA, RXYLT1, LRRC37B, MYL6, RPL11, HRNR, PPM1G, RBPJ, SPG21, TOR1B, STYXL1, KRT81, UBAP2, CMTM3, GFM2, PKM

Gene set: BA-60-DK24_0.1uM
Dose=0.1uM, 4-[8-(3-fluorophenyl)-1,7-naphthyridin-6-yl]cyclohexane-1-carboxylic Acid, Phosphodiesterase IV Inhibitors targeting PDE4D (Novartis, 9924539)
Link: https://pubchem.ncbi.nlm.nih.gov/compound/9924539
